Organism: Homo sapiens
Source: Harmonizome dataset LINCS L1000 CMAP CRISPR Knockout Consensus Signatures
Set type: gene perturbation
Association: gene-gene associations by differential expression of gene A following perturbation of gene B
Measurement: gene expression by L1000 assay

Increased expression (249):
MT1G, BAMBI, MT1X, MT1HL1, MT1F, MT1H, ISG20, SERPINB2, CD59, MT2A, HSPA2, MAGEA3, TNFSF10, ADM, MT1E, KRT14, GPRC5A, IFI27, BCL2A1, CXCL8, KRT5, AK4, EIF1AY, RSL1D1, EIF5,
SLC2A1, KRT17, IFIT3, DNAJA3, INHBA, KRT15, LBH, IFIT1, SAT1, FXYD3, ZYX, FABP7, NIBAN1, CRYAB, BBOX1, TNFRSF12A, PITX3, RAI14, SCEL, PHLDA1, CLTB, ATF3, NUPR1, HSPA1A, SH3GLB1,
SP110, MME, PFKL, RHCG, KLK10, CITED2, IFIH1, IFITM3, JPT2, CD9, ATP6V0E1, MVP, IFITM1, TCL1A, IFI35, UBFD1, CADM1, ETHE1, CDK14, SLC18A1, BTG3, OAS2, MALT1, DSP, KRT13,
ANXA3, ZBED2, DKK1, AIM2, COG7, ASNS, BFAR, THBS2, MSMO1, CEMIP, AMIGO2, OASL, RAP1B, CARHSP1, DHRS2, POLDIP2, COL11A1, KCNJ15, MNAT1, CTSB, GPNMB, GBP2, KLK7, CDKN1A, IRF7,
ARPP19, GJA1, CNOT4, GDF15, IFRD1, MRPS16, S100A14, FGFR1, PRSS21, RFC2, KRT6A, LSM1, MYO1C, SERPINE1, STK17A, SERPINB8, PIGP, SARS1, ACP1, MX1, GPR137B, LRRC8D, TREM1, SERPINB5, PTHLH,
BAX, JUNB, NPIPB3, ZNF91, KIF5C, LAMC2, ATP6V0B, CIB1, KLK5, SLC6A14, ATP6V1H, BTF3P11, FOXD1, UBE2L6, ATOX1, IER3, MAFF, HSPD1, OAS1, MBOAT2, ADGRE5, CSTB, NUDT4, TPM4, STYXL1,
IFI44, RND3, VSNL1, ZMAT3, PSMB8, CYP17A1, CA2, EIF4EBP1, H2BC5, FOSL1, CALB1, CHAC1, WASHC4, VAPB, OXTR, FAM162A, EGR1, NMD3, P4HA1, C21orf91, RGS20, RPS27L, KPNA4, IER2, LYPD1,
EIF5A, LY96, RRAGD, DIPK1A, WDR1, VAMP5, HSP90AA1, GSPT1, LITAF, BTK, ATF4, IL33R, CAST, RAB11FIP1, PMAIP1, KLK8, HMOX2, MYO5A, SLC31A2, NOX4, RAB29, PPP2R2A, KLF6, GBP1, TCEA1,
POLR2I, BUD31, MMP9, PSAT1, SELENOT, DDX3Y, GOLT1B, SUGCT, RTP4, REEP5, FOLR1, YIPF5, TM4SF1, CCNA2, PCSK1N, MKLN1, MICA, SORBS3, TNFSF4, RELB, TARP, IFIT5, DRAM1, MRPL40, CALML5,
LCP1, GPI, TRIM16, PLAUR, CXADR, ATP6V1D, B4GALT4, FLNA, NEBL, EIF2S3, IFRD2, GSTP1, ZNF267, ACTN1, SERPINB7, SLPI, HSPB1, NPHS2, DEFB1, DDIT3, EOLA1, TMBIM1, IGFBP2, SP100

Decreased expression (249):
MAP7, AKR1C3, PLA2G2A, SERPINF1, OLFM4, ZNF423, APOD, AKR1C2, AKR1C1, ABCA8, ZBTB18, NEFH, CD36, KIF14, DCLK1, OLFM1, RGS5, SLC37A4, ADH1B, ALDH1A1, PDGFD, CPE, IGF1, PBX1, TMT1A,
CD302, ATP1A2, PDLIM3, HSPB8, RHOBTB3, DPYSL2, LYZ, RCAN2, PLCB3, GNA11, PLAT, ADCY1, OSR2, ACSL5, MAP2K6, ATP2A2, ADGRF5, CPS1, SCD, ASRGL1, CES1, AGR2, MFAP4, TSPAN7, LEPR,
SSBP2, PMP22, SCGB1D2, MYH11, ANP32E, KANK2, CST3, SLC26A2, CYCS, RNASE1, CLU, INPP5A, RPIA, APLP2, PTP4A2, RTN1, SLC24A3, FXYD1, PAFAH1B1, NBPF10, RTN2, DDX39A, PHACTR2, PLPP3, SCD5,
SUN1, TMEM176B, PCOLCE, CERK, PSRC1, HNRNPA3, TADA2A, H2AX, CCL19, CHRDL1, DPM3, PTGIS, SORL1, ELN, PTGDS, SRC, CD14, GOLGA8H, TPSAB1, CP, HNRNPR, SMARCC2, LGR5, NR2F1, FASN,
HNRNPH1, PRDX2, ATP8A1, HNMT, STEAP3, SFRP4, AGT, C4BPA, FGL2, AMT, GOLM1, KAZN, PDGFRA, CILP, LUC7L3, ARHGEF40, OGN, ZZEF1, VWF, NAA40, AHR, FAIM, DES, SNX1, SMC1A,
CEBPA, CFH, PAN2, GRB14, SYNE3, STS, CPVL, ACKR1, FUBP1, SPINK2, MANSC1, HMGB1, FADS1, TTN, HMGB3, REG3A, CYP2B6, CLEC3B, FHL1, PDE10A, FGFR3, NEK2, EFHD2, AKAP7, HNRNPA2B1,
OPHN1, CPB1, ANPEP, CES3, BTBD3, CXCL14, CHKB, DACH1, SUB1, ARGLU1, EPB41L3, FOXN3, CDO1, ASPM, HMGB2, COQ8A, MBL2, LEF1, ABHD2, UPF3A, ADAM28, TARDBP, CCNB1, SCGB2A1, SMYD3,
FRZB, GAL, TOX3, FIS1, MAOA, SPA17, COL14A1, NID2, CTBP1, PRKDC, FBLN2, REEP1, NFIB, RAI2, LBR, CBX5, CLCA1, PDZK1, XIC, ADH1C, FZD2, TENT5A, CYP2A6, DNM1L, C6,
PRKCB, RAMP3, MACROH2A1, SORBS2, IGFBP6, TCF4, P2RX1, SIDT2, INSR, PNISR, ST18, CTSZ, FBLN1, EEF1A2, SLCO1B3, ISYNA1, CROCCP2, GUSB, GNG11, G0S2, CYP3A4, TXLNA, TBC1D12, KIF15, NLGN4X,
ARB2A, EML3, PNMA1, SUGP2, MAN2A1, REC8, ANKRD10, NDRG2, THBS4, CD58, RPA1, VPS13C, ADD1, RFX5, FXYD6, LMNB2, GYG2, DKFZP586I1420, CDK5RAP3, CEP43, CHN2, SRSF6, HSD17B2, SEPTIN10

Gene list: MINDY1
MINDY lysine 48 deubiquitinase 1 (NCBI Entrez Gene Database, 55793)
Link: https://ncbi.nlm.nih.gov/gene/55793
